Organism: Mus musculus
Source: Enrichr library RNAseq Automatic GEO Signatures Mouse
Set type: genes differentially expressed between conditions of a GEO RNA-seq study

Up-regulated or higher (250):
Aadac, Abcc4, Abcc9, Ackr5, Adamts13, Adgre1, Adgrf5, Adprh, Akr1b7, Akr1e1, Akt2-ps, Aldh1b1, Alpl, Ambp, Amer1, Ank3, Apoa4, Apoc2, Apoc2l, Aqp1, Armcx4, Arrb1, Asb2, Axl, BC048546,
Bgn, Bst2, C1ra, C1s1, Cacna1d, Cadm1, Ccdc148, Ccl9, Ccng1, Cd38, Cd5l, Cd74, Cd93, Cdh5, Cdhr2, Cep85l, Cerkl, Chd1l, Chpf, Chst15, Clec14a, Clec4f, Clic5, Clip2, Cnnm1,
Col14a1, Col4a1, Col4a2, Colec10, Colgalt2, Cox6b2, Cpm, Crlf2, Cryl1, Csf1r, Csnk1g3, Ctsb, Ctse, Ctsl, Cxcl10, Cxcl9, Cyp26a1, Cyp3a59, Cys1, Dapk2, Dcn, Ddx60, Dnase1l3, Dock10, Ecm1,
Ednra, Ehbp1l1, Ehd3, Eml6, Enc1, Endog, Eng, Enpep, Ephb4, Ets1, Fam47e, Fbxw9, Fcgr2b, Fgfr2, Flna, Flt4, Fmo5, Furin, Gbe1, Gbp2, Gbp3, Gbp6, Gbp9, Ggt6, Gm12222,
Gmfg, Gpihbp1, Gsta1, Gsta2, Gsta4, Gstm2, Gstm3, Gstm4, Gstt3, Gtf2a2, H1f3, H2-T24, H2ac23, H2bc8, H4c12, H4c18, Hexb, Hjv, Hnmt, Hpx, Hsd17b13, Ifi44, Ifit1, Ifit3b, Igfbp2,
Igfbp7, Il17rb, Il1r1, Irf7, Irf8, Kcna2, Kdm2b, Kdr, Kyat1, Lama4, Leap2, Lgals3, Lgmn, Lhx6, Lmod3, Lpl, Lrat, Lrrc32, Lrrc61, Ltbp4, Ly6e, Man1c1, Man2b1, Marchf1, Megf9,
Mertk, Mms22l, Mpeg1, Mpnd, Mrc1, Mup20, Mxra8, Mylip, Myo7a, Myo9a, Myof, Nampt, Necab1, Niban1, Nipal1, Nox4, Nrxn1, Oas1a, Oasl1, Oasl2, Olig1, Orm2, Pcsk5, Pdgfrb, Peak1,
Pip4k2a, Plek, Pltp, Plxnc1, Plxnd1, Pou2af2, Ppp1r9b, Ppp4r4, Prelp, Psenen-ps, Ptprb, Ptpre, Ptprj, Rab23, Rap2b, Rarres2, Rcan2, Rdh5, Reln, Rgl1, Rgl2, Rassf4, Rnf213, Robo4, Rsad2,
Rtp4, Sds, Scd2, Sdc3, Selenbp2, Sema6d, Setbp1, Sfrp1, Sh3tc1, Shisa5, Slc25a48, Slc40a1, Slc43a1, Slc44a2, Slc4a9, Slc8a1, Slc8a3, Slfn5, Xdh, Sparc, Spata2l, Spout1, Srd5a1, St3gal2, Stab1,
Stap1, Sucnr1, Sugct, Sult1a1, Sult1c2, Susd6, Syne4, Tap1, Tbc1d1, Tgfbr2, Tinagl1, Tm4sf4, Tmem268, Tnfaip8l3, Trafd1, Trim30a, Tshz2, Ugt1a9, Unc5b, Ush2a, Vipr1, Wif1, Wwtr1, Zeb2, Zfp608

Down-regulated or lower (250):
4930562C15Rik, Aars2, Abca8a, Abcc3, Abcg2, Ablim3, Acnat1, Acot11, Acsl1, Acsm1, Acss3, Afp, Akr1c6, Akt1, Alad, Aldh3b3, Antxr2, Arid1a, Arrdc2, Atp9a, Atrnl1, BC024139, BC089597, Bckdhb, Bglap3,
Bltp3b, Bsg, Btg1, C4b, C8a, Ca14, Ca2, Ca3, Cadm4, Caln1, Camkk2, Card10, Carmil1, Ccp110, Cdh1, Cdhr5, Ces1f, Ces2g, Ces3a, Chd3, Chmp7, Cipc, Cmah, Cobl, Colec12,
Cplane1, Cpne2, Ctf2, Cyp21a2-ps, Cyp2c37, Cyp2c69, Cyp2d40, Cyp2e1, Cyp2j5, Cyp2u1, Cyp3a11, Cyp4f14, Degs1, Dexi, Dnaaf9, Dnajc12, Dock4, Dock8, Dsp, Dus1l, Dusp14, Ech1, Edrf1, Eef2k, Egfr,
Egln3, Emp2, Endod1, Enho, Enpp1, Enpp2, Epb41l4b, Esr1, Extl1, Fam117a, Fam234b, Fam53b, Fat1, Fgfr3, Flot1, Fmn1, Fmo2, Foxp4, G6pc1, Gga2, Glyat, Gm2810, Golm1, Grk3, Grpel1,
Gypc, H2-Q1, Hamp2, Hdhd3, Hectd2, Hexa, Hip1r, Iah1, Idh2, Ier2, Ifrd1, Il17ra, Inhbc, Inpp4a, Intu, Iws1, Klhl13, Laptm4b, Lgals8, Lhpp, Lipg, Lrp3, Lsr, Magix, Mal2,
Man2a2, Map4k5, Mdfic, Med12l, Memo1, Metrn, Mmd2, Mn1, Mtmr11, Mup10, Mup2, Ndufa12-ps, Neb, Nim1k, Nlrp5-ps, Notum, Cnp, Npr2, Nr4a1, Nrp2, Nt5e, Oat, Or5m3b, Orm3, P2ry1,
Paics, Palld, Pcp4l1, Pde4b, Pde9a, Pdzrn3, Peg3, Peli2, Perp, Pex11a, Pfkfb3, Pgap1, Pkdcc, Plaat3, Plcg1, Plcl2, Plekhb1, Pllp, Ppat, Ppm1m, Ppp1cc, Prlr, Prmt2ip, Prom2, Prrg1,
Ptgfrn, Pwwp2b, Qng1, Rabggta, Rangap1, Rap2a, Rbbp4, Rcor1, Rdh16, Rdh9, Reep3, Rfx4, Rnf217, Rnf39, RP23-9C19.1, Sdr9c7, Sel1l3, Serpinb8, Aig1, Sh2d4a, Sh3bgrl2, Shf, Shtn1, Sipa1l2, Slc10a2,
Slc13a3, Slc1a2, Slc22a1, Slc25a25, Slc25a37, Slc60a2a, Slco2a1, Smpd2, Sned1, Snx33, Sort1, Sowahb, Sox9, Sptb, Spty2d1, Ss18l1, St3gal6, Stard13, Stat5a, Steap2, Stk38l, Sult2a8, Syde2, Tbc1d24, Tbc1d30,
Tbx3, Tcf7l1, Tifa, Tjp3, Tlr5, Tmem243, Tmprss2, Tnfaip8l1, Tnik, Trib3, Trim2, Tspo, Tst, Ubald1, Ube2u, Uck1, Ugt2b1, Unc13b, Usp10, Usp46, Wdr6, Wdr91, Wnk4, Zbtb18, Zfhx2

Gene set: Non Alcoholic Lipogenesis Oxidation GSE124694 1
Study: GSE124694
